picotamide-2233
Homo sapiens, Harmonizome dataset CMAP Signatures of Differentially Expressed Genes for Small Molecules

Set type: small molecule perturbation
Association: gene-small molecule associations by differential expression of gene following small molecule perturbation
Measurement: gene expression by microarray

Increased expression (99):
- RNASE4 (ribonuclease A family member 4)
- CCDC198 (coiled-coil domain containing 198)
- NIPAL3 (NIPA like domain containing 3)
- CASP10 (caspase 10)
- BTRC (beta-transducin repeat containing E3 ubiquitin protein ligase)
- PTPN22 (protein tyrosine phosphatase non-receptor type 22)
- CEACAM5 (CEA cell adhesion molecule 5)
- EXOC6B (exocyst complex component 6B)
- ATN1 (atrophin 1)
- CTNNA1 (catenin alpha 1)
- OAZ3 (ornithine decarboxylase antizyme 3)
- HOXA2 (homeobox A2)
- ANKH (ANKH inorganic pyrophosphate transport regulator)
- FCMR (Fc mu receptor)
- MTHFR (methylenetetrahydrofolate reductase)
- RERE (arginine-glutamic acid dipeptide repeats)
- ZCCHC14 (zinc finger CCHC-type containing 14)
- NR1H4 (nuclear receptor subfamily 1 group H member 4)
- CCR2 (C-C motif chemokine receptor 2)
- CLIP2 (CAP-Gly domain containing linker protein 2)
- MX2 (MX dynamin like GTPase 2)
- ZNF76 (zinc finger protein 76)
- GDF5 (growth differentiation factor 5)
- MIER2 (MIER family member 2)
- GRK5 (G protein-coupled receptor kinase 5)
- CFAP45 (cilia and flagella associated protein 45)
- LILRB3 (leukocyte immunoglobulin like receptor B3)
- RHBG (Rh family B glycoprotein)
- RBFOX1 (RNA binding fox-1 homolog 1)
- SARM1 (sterile alpha and TIR motif containing 1)
- RPS6KA6 (ribosomal protein S6 kinase A6)
- PSG4 (pregnancy specific beta-1-glycoprotein 4)
- CLDN11 (claudin 11)
- TPSG1 (tryptase gamma 1)
- POLM (DNA polymerase mu)
- CNIH3 (cornichon family AMPA receptor auxiliary protein 3)
- PLEKHF1 (pleckstrin homology and FYVE domain containing 1)
- PLXNB3 (plexin B3)
- MAPK11 (mitogen-activated protein kinase 11)
- CD1E (CD1e molecule)
- TBKBP1 (TBK1 binding protein 1)
- RND1 (Rho family GTPase 1)
- FAM76A (family with sequence similarity 76 member A)
- FGF4 (fibroblast growth factor 4)
- OTUD7B (OTU deubiquitinase 7B)
- IBA57 (iron-sulfur cluster assembly factor IBA57)
- GZMK (granzyme K)
- SIRT4 (sirtuin 4)
- HDAC7 (histone deacetylase 7)
- NPAS2 (neuronal PAS domain protein 2)
- RHEB (Ras homolog, mTORC1 binding)
- KANSL1L (KAT8 regulatory NSL complex subunit 1 like)
- NXF2 (nuclear RNA export factor 2)
- ZZEF1 (zinc finger ZZ-type and EF-hand domain containing 1)
- CDH11 (cadherin 11)
- HS6ST1 (heparan sulfate 6-O-sulfotransferase 1)
- CACNB1 (calcium voltage-gated channel auxiliary subunit beta 1)
- SH3BP2 (SH3 domain binding protein 2)
- NF1 (neurofibromin 1)
- SERHL2 (serine hydrolase like 2)
- H3C11 (H3 clustered histone 11)
- YPEL1 (yippee like 1)
- TSPAN9 (tetraspanin 9)
- ZFP36L1 (ZFP36 like 1 zinc finger CCCH-type)
- GSTP1 (glutathione S-transferase pi 1)
- LFNG (LFNG O-fucosylpeptide 3-beta-N-acetylglucosaminyltransferase)
- SKP2 (S-phase kinase associated protein 2)
- ADGRG1 (adhesion G protein-coupled receptor G1)
- TCF12 (transcription factor 12)
- FMO5 (flavin containing dimethylaniline monoxygenase 5)
- DNAJC28 (DnaJ heat shock protein family (Hsp40) member C28)
- GPR137 (G protein-coupled receptor 137)
- IGFBP7 (insulin like growth factor binding protein 7)
- UPK2 (uroplakin 2)
- SLC13A3 (solute carrier family 13 member 3)
- CACNA1H (calcium voltage-gated channel subunit alpha1 H)
- CD101 (CD101 molecule)
- IL2RG (interleukin 2 receptor subunit gamma)
- RUNX1 (RUNX family transcription factor 1)
- PRB1 (proline rich protein BstNI subfamily 1)
- SLC9A3 (solute carrier family 9 member A3)
- FBLN1 (fibulin 1)
- PIK3IP1 (phosphoinositide-3-kinase interacting protein 1)
- GABRA2 (gamma-aminobutyric acid type A receptor subunit alpha2)
- CPQ (carboxypeptidase Q)
- CYP3A5 (cytochrome P450 family 3 subfamily A member 5)
- HLA-DPA1 (major histocompatibility complex, class II, DP alpha 1)
- JCAD (junctional cadherin 5 associated)
- H2BC13 (H2B clustered histone 13)
- NTM (neurotrimin)
- USP9Y (ubiquitin specific peptidase 9 Y-linked)
- SUGP1 (SURP and G-patch domain containing 1)
- TBC1D2 (TBC1 domain family member 2)
- EFR3B (EFR3 homolog B)
- MEF2C (myocyte enhancer factor 2C)
- MYCNOS (MYCN opposite strand)
- NFKB2 (nuclear factor kappa B subunit 2)
- CXCR4 (C-X-C motif chemokine receptor 4)
- COL1A1 (collagen type I alpha 1 chain)

Decreased expression (98):
- ARHGAP4 (Rho GTPase activating protein 4)
- ATP10D (ATPase phospholipid transporting 10D (putative))
- HOXA4 (homeobox A4)
- JMJD4 (jumonji domain containing 4)
- PITPNM1 (phosphatidylinositol transfer protein membrane associated 1)
- CCDC121 (coiled-coil domain containing 121)
- CD3D (CD3 delta subunit of T-cell receptor complex)
- WNT10B (Wnt family member 10B)
- TMCC2 (transmembrane and coiled-coil domain family 2)
- RHPN1-AS1 (RHPN1 antisense RNA 1)
- ACAD10 (acyl-CoA dehydrogenase family member 10)
- ODAD2 (outer dynein arm docking complex subunit 2)
- VPS39 (VPS39 subunit of HOPS complex)
- CYP17A1 (cytochrome P450 family 17 subfamily A member 1)
- GTF2H3 (general transcription factor IIH subunit 3)
- SLC66A1 (solute carrier family 66 member 1)
- TDRD1 (tudor domain containing 1)
- ARHGEF6 (Rac/Cdc42 guanine nucleotide exchange factor 6)
- CDK18 (cyclin dependent kinase 18)
- TLR2 (toll like receptor 2)
- CD34 (CD34 molecule)
- H4C1 (H4 clustered histone 1)
- TUBA3C (tubulin alpha 3c)
- ERCC6 (ERCC excision repair 6, chromatin remodeling factor)
- ABCA12 (ATP binding cassette subfamily A member 12)
- UBTD1 (ubiquitin domain containing 1)
- ALG12 (ALG12 alpha-1,6-mannosyltransferase)
- NALF1 (NALCN channel auxiliary factor 1)
- GNG4 (G protein subunit gamma 4)
- CDON (cell adhesion associated, oncogene regulated)
- MYOZ1 (myozenin 1)
- S100A4 (S100 calcium binding protein A4)
- DYRK3 (dual specificity tyrosine phosphorylation regulated kinase 3)
- RHBDD3 (rhomboid domain containing 3)
- FBXL7 (F-box and leucine rich repeat protein 7)
- CNR2 (cannabinoid receptor 2)
- ZNF329 (zinc finger protein 329)
- ZNF516 (zinc finger protein 516)
- IL12RB1 (interleukin 12 receptor subunit beta 1)
- C3 (complement C3)
- EHHADH (enoyl-CoA hydratase and 3-hydroxyacyl CoA dehydrogenase)
- XRCC2 (X-ray repair cross complementing 2)
- GLRA1 (glycine receptor alpha 1)
- SYNGR3 (synaptogyrin 3)
- KLHL28 (kelch like family member 28)
- FADS2 (fatty acid desaturase 2)
- OVOL1 (ovo like transcriptional repressor 1)
- ZBTB33 (zinc finger and BTB domain containing 33)
- JHY (junctional cadherin complex regulator)
- APBB3 (amyloid beta precursor protein binding family B member 3)
- IGFBP6 (insulin like growth factor binding protein 6)
- GPR157 (G protein-coupled receptor 157)
- C1orf105 (chromosome 1 open reading frame 105)
- SCML2 (Scm polycomb group protein like 2)
- STX1A (syntaxin 1A)
- GNG7 (G protein subunit gamma 7)
- GPR143 (G protein-coupled receptor 143)
- PREX2 (phosphatidylinositol-3,4,5-trisphosphate dependent Rac exchange factor 2)
- CRIP1 (cysteine rich protein 1)
- AMT (aminomethyltransferase)
- NACA2 (nascent polypeptide associated complex subunit alpha 2)
- HPX (hemopexin)
- PRODH (proline dehydrogenase 1)
- RELB (RELB proto-oncogene, NF-kB subunit)
- ABL2 (ABL proto-oncogene 2, non-receptor tyrosine kinase)
- PLD3 (phospholipase D family member 3)
- OVGP1 (oviductal glycoprotein 1)
- PCDHA6 (protocadherin alpha 6)
- ADTRP (androgen dependent TFPI regulating protein)
- ZNF324 (zinc finger protein 324)
- POM121 (POM121 transmembrane nucleoporin)
- NEUROD4 (neuronal differentiation 4)
- PP14571
- ANKRD7 (ankyrin repeat domain 7)
- RAB40C (RAB40C, member RAS oncogene family)
- RCAN3 (regulator of calcineurin 3)
- PGPEP1 (pyroglutamyl-peptidase I)
- ENTREP1 (endosomal transmembrane epsin interactor 1)
- OLFML3 (olfactomedin like 3)
- PHEX (phosphate regulating endopeptidase X-linked)
- IFNAR1 (interferon alpha and beta receptor subunit 1)
- LAMP3 (lysosome associated membrane protein 3)
- VLDLR (very low density lipoprotein receptor)
- HOXC8 (homeobox C8)
- MAGEB2 (MAGE family member B2)
- CDK3 (cyclin dependent kinase 3)
- USP36 (ubiquitin specific peptidase 36)
- BGLAP (bone gamma-carboxyglutamate protein)
- HDAC11 (histone deacetylase 11)
- IDI2-AS1 (IDI2 antisense RNA 1)
- TAF4B (TATA-box binding protein associated factor 4b)
- NT5DC3 (5'-nucleotidase domain containing 3)
- STAB2 (stabilin 2)
- SEC14L5 (SEC14 like lipid binding 5)
- VASH2 (vasohibin 2)
- H2BC11 (H2B clustered histone 11)
- DRC9 (dynein regulatory complex subunit 9)
- CLCF1 (cardiotrophin like cytokine factor 1)
